Gene list: Genes Changed In HD Fibroblasts Treated With ZFP-33074 Vs Control GSE127820
Species: Homo sapiens
Database: Enrichr library HDSigDB Human 2021
Study: GSE127820
Set type: gene signatures collected for Huntington's disease research
Resource: https://www.hdinhd.org/

Genes (79):
- WDR55 (WD repeat domain 55)
- TM9SF2 (transmembrane 9 superfamily member 2)
- TMEM120A (transmembrane protein 120A)
- SSTR1 (somatostatin receptor 1)
- PIP4P2 (phosphatidylinositol-4,5-bisphosphate 4-phosphatase 2)
- CBX2 (chromobox 2)
- FAM174C (family with sequence similarity 174 member C)
- GALNT5 (polypeptide N-acetylgalactosaminyltransferase 5)
- LMCD1 (LIM and cysteine rich domains 1)
- NPHP1 (nephrocystin 1)
- PIK3CD (phosphatidylinositol-4,5-bisphosphate 3-kinase catalytic subunit delta)
- PBX1 (PBX homeobox 1)
- FAH (fumarylacetoacetate hydrolase)
- SULF1 (sulfatase 1)
- BBS5 (Bardet-Biedl syndrome 5)
- LZTFL1 (leucine zipper transcription factor like 1)
- DNAAF11 (dynein axonemal assembly factor 11)
- CUL4B (cullin 4B)
- SLC7A11 (solute carrier family 7 member 11)
- PDE7B (phosphodiesterase 7B)
- CCDC90B (coiled-coil domain containing 90B)
- ODC1 (ornithine decarboxylase 1)
- GALNT15 (polypeptide N-acetylgalactosaminyltransferase 15)
- CTBS (chitobiase)
- PDLIM1 (PDZ and LIM domain 1)
- TXNRD1 (thioredoxin reductase 1)
- UAP1L1 (UDP-N-acetylglucosamine pyrophosphorylase 1 like 1)
- FIP1L1 (factor interacting with PAPOLA and CPSF1)
- ADSS1 (adenylosuccinate synthase 1)
- SST (somatostatin)
- LAYN (layilin)
- MAT2A (methionine adenosyltransferase 2A)
- KLF2 (KLF transcription factor 2)
- PRPSAP2 (phosphoribosyl pyrophosphate synthetase associated protein 2)
- CPEB1 (cytoplasmic polyadenylation element binding protein 1)
- DPCD (deleted in primary ciliary dyskinesia homolog (mouse))
- DDIT4L (DNA damage inducible transcript 4 like)
- MAB21L1 (mab-21 like 1)
- PRDX3 (peroxiredoxin 3)
- BAALC (BAALC binder of MAP3K1 and KLF4)
- DPP4 (dipeptidyl peptidase 4)
- EHD3 (EH domain containing 3)
- DOCK10 (dedicator of cytokinesis 10)
- RAI1 (retinoic acid induced 1)
- PCDH7 (protocadherin 7)
- EFHD2 (EF-hand domain family member D2)
- PTGFR (prostaglandin F receptor)
- SCFD2 (sec1 family domain containing 2)
- CAMK2N1 (calcium/calmodulin dependent protein kinase II inhibitor 1)
- ORC4 (origin recognition complex subunit 4)
- HMOX1 (heme oxygenase 1)
- RGCC (regulator of cell cycle)
- POSTN (periostin)
- PHLDA2 (pleckstrin homology like domain family A member 2)
- EPM2AIP1 (EPM2A interacting protein 1)
- PGF (placental growth factor)
- SLC27A3 (solute carrier family 27 member 3)
- MBD5 (methyl-CpG binding domain protein 5)
- IL17RA (interleukin 17 receptor A)
- SPPL3 (signal peptide peptidase like 3)
- XDH (xanthine dehydrogenase)
- KLHL41 (kelch like family member 41)
- GPCPD1 (glycerophosphocholine phosphodiesterase 1)
- PSD3 (pleckstrin and Sec7 domain containing 3)
- SAMTOR (S-adenosylmethionine sensor upstream of mTORC1)
- RNF215 (ring finger protein 215)
- CIZ1 (CDKN1A interacting zinc finger protein 1)
- IFT22 (intraflagellar transport 22)
- SEMA4B (semaphorin 4B)
- NNMT (nicotinamide N-methyltransferase)
- ACTC1 (actin alpha cardiac muscle 1)
- PAPPA (pappalysin 1)
- GDF15 (growth differentiation factor 15)
- EPDR1 (ependymin related 1)
- HSD11B1 (hydroxysteroid 11-beta dehydrogenase 1)
- FOXN2 (forkhead box N2)
- ARRDC3 (arrestin domain containing 3)
- HTT (huntingtin)
- GPSM1 (G protein signaling modulator 1)
